Mefexamide
Homo sapiens, Enrichr library LINCS L1000 Chem Pert Consensus Sigs

Set type: genes differentially expressed after treatment with a drug or compound
Resource: https://maayanlab.cloud/sigcom-lincs/#/Download

Up-regulated or higher (248):
EPHA2, LAMC2, HNRNPA0, GEM, LOXL1, EPB41L2, PPP1R14B, PRC1, ARID5B, XPO7, CELF2, JAM3, ARHGEF10, MGP, B4GALT6, GPX2, MAN1A1, NR2F2, SMTN, SFRP1, ITPR1, ENPP2, SERPINF1, RFC2, ITIH5,
NR4A2, RTN4, SLC25A46, AOC3, EPHA3, NREP, TFF3, RPL10, FARP1, EMILIN1, COL15A1, NDNF, COL6A2, EXOC5, CHPT1, SORL1, RRS1, EIF4G1, ZNF532, PCDHGA3, GSPT1, PHF10, MAGEA3, MNAT1, DAAM2,
MAOB, CCDC86, ASGR2, CHSY1, KRAS, CEP170, CD69, KCTD15, MAMLD1, SLC22A3, SIK1, ERLIN2, NSUN5, RIPOR1, NBPF10, ASRGL1, MAP7, COL9A3, MGLL, MARCKS, GRK5, TCF21, IER3, NR2F1, SETBP1,
NBL1, CALD1, EHD1, EHBP1, TFPI2, TPSAB1, NXN, HPGDS, SLC14A1, CALB1, GSN, CYP24A1, CTBP2, RAB4A, NELL1, DNM1L, BTBD1, SPON1, ARHGEF6, CHMP4A, UBE2G2, PDZRN3, ARMC1, ADIRF, HSD11B2,
NAV2, RARRES2, EPB41L4B, EIF5, PPIB, NGRN, CBY1, OXA1L, ARID4B, ZFP36L2, KCTD5, FSTL3, MFAP4, CA12, RAB23, DIP2C, PIGR, CIAO3, IDH3A, IGFBP5, BMP2, DEPTOR, VPS33B, SMURF2, ID3,
CITED2, NASP, MKNK1, ABL1, HGD, TPSB2, EZR, ADAMTS1, RNF138, FXYD1, ZEB1, PLEKHB1, IPO13, BLM, TSPYL5, LEFTY1, DDAH1, RBP1, NOP2, FERMT2, ABCF1, RNF14, CCN2, TYMS, PLN,
HOXC10, FOXJ3, CNN1, PLK2, KANK2, CKB, PCK1, RHOBTB1, CCL21, ZBTB18, CCND1, NRG1, ETV1, FCRL2, MYH11, LTBP2, CXCL12, KLHL9, TRAF4, SRSF1, IGFBP4, RCAN2, CNN3, PHB2, LRIG1,
AK1, ARTN, IGF1, FOXA2, PLSCR3, SHISAL1, NUP85, PTGS2, SOD3, MYL9, DUSP1, TUBB6, SMAD7, SDC2, VIL1, FXYD2, PTGER4, PPIF, YWHAH, HPGD, TMEM135, KLF4, MMP12, KDM5B, PPP2R5E,
GSTM3, PSMF1, TBL1XR1, PHLDA1, RMND1, MYB, PGGHG, P2RY2, HOXB6, ENAH, CARD10, MARCKSL1, ASPA, PMM2, ST6GAL1, IL6ST, PFDN2, ROGDI, DDAH2, RUBCN, EPHB2, TCF7L1, ID1, CUEDC1, IGFBP6,
HSP90AA1, CDK2AP1, ADAM10, SERPINE2, NAV3, SPOP, DCBLD2, EFHD1, TARBP1, HMGB1, CCN1, FOXF1, TGFBR2, TRMT11, PIP4K2B, IMPA2, ELN, TOX3, RBPMS, FBLN1, TFF1, ABR, CD200

Down-regulated or lower (242):
HBP1 BHLHE41 SAMD4A HBB TPM3 MMP7 FXYD3 BAG3 TDO2 CAST DSP CD99 COX5B SMPX ST6GALNAC2 PSAP TRMT2B ATP8B1 CHGB RIPK2 ATP2A2 DAPK1 HOPX NPY1R TFPI
MAGT1 LMO2 COPB1 NFIL3 ANXA10 ICAM1 CGRRF1 MYBPC1 EIF1 FBP1 KRT17 CLC WIF1 TMEM59 S100P CSTA CANT1 TNFAIP2 NR1D2 ADGRG2 IGF2BP3 SRPX2 ME1 SRGN SELENOP
IRF6 AHR HERPUD1 PLEK ANXA1 NDUFB11 CRABP1 CALML5 CTSS TNFSF4 HSPA1A PDPN SCD5 GAD1 PRR11 MYOZ1 SLCO3A1 NAMPT IFI27 ZNF264 NEFH NRCAM LAMP5 PTN EMC3
RPS4Y1 GPATCH8 ACSL1 OSER1 LCN2 IER5 LEF1 NUDCD3 DNAJA3 NPIPB3 ZNF160 FRZB ELANE ACTN2 GSTO1 OPHN1 CLU DNAJB9 RAMP1 SLC1A3 TGFBI SCG5 SMG1 LDOC1 NNMT
MKNK2 TMEM45A NID2 ITGAV TNNT1 VPS13A RTN2 RABAC1 PTPRE APOC1 ITGB2 PRDX2 SLC1A1 S100A9 TRIM14 ITGAM TNFSF10 TNFAIP6 SEZ6L2 DDIT3 CLEC7A MYL2 SLC2A10 MSMO1 CHAC1
TGFB1 HTATIP2 POLR2I L1CAM TACSTD2 P4HA2 ENPP1 ABCC3 EFNA1 CHI3L2 SERPINA1 COX17 S100A8 CD55 MYL12A RETREG2 BLVRB LGALS3 SLPI CEACAM5 HMOX1 TSPAN31 PPBP CEACAM6 ZBTB20
DDIT4 LRRC37A3 MYH2 TM4SF1 UBR7 TENM1 GABRP SPINK2 CFB SLN EGR2 MAFB NELL2 F13A1 NSG1 GRIA2 AQP3 RNF19B IL1RN ADA CHI3L1 SLC44A1 LY6E PDLIM5 CAMP
BBX IRF1 BID IRS2 CP TEX10 CCNG2 NEFM TMEM255A MYOZ2 HSPA8 FN1 MNDA KRT19 MB ZNF721 QPCT GTPBP8 MYOT MMP9 CXCL14 EMP1 TNNI2 ZNF224 IFI30
TRIM16 KCNJ2 ERP44 DSE KRT7 KLHL41 AQP9 SLC67A1 MYL1 PTPRM ZW10 TSPAN13 PTX3 SSPN SCGB1D2 SCGB2A2 ZNF652 CTSG PDE4DIP COX7B SORD MRPS16 FPR1 IFNAR2 NMU
PDZD2 LTF MT1E DLK1 MYOM2 SV2C PDGFC TMEM158 NRIP3 PDZK1IP1 TARP ASNS C3 CREM APOB LXN SLC7A11
